# BRD-A09062839_Amyleine hydrochloride_PC3_6.0_h_10.0_um

Organism: Homo sapiens
Source: Harmonizome dataset LINCS L1000 CMAP Signatures of Differentially Expressed Genes for Small Molecules
Set type: small molecule perturbation
Association: gene-small molecule associations by differential expression of gene following small molecule perturbation
Measurement: gene expression by L1000 assay

Increased expression (28):
- AKR1B10 (aldo-keto reductase family 1 member B10)
- ALOX5AP (arachidonate 5-lipoxygenase activating protein)
- BASP1 (brain abundant membrane attached signal protein 1)
- CAMK2N1 (calcium/calmodulin dependent protein kinase II inhibitor 1)
- CAPG (capping actin protein, gelsolin like)
- CCL5 (C-C motif chemokine ligand 5)
- CXCL13 (C-X-C motif chemokine ligand 13)
- DDX3Y (DEAD-box helicase 3 Y-linked)
- DPP4 (dipeptidyl peptidase 4)
- ELP1 (elongator acetyltransferase complex subunit 1)
- GALNT12 (polypeptide N-acetylgalactosaminyltransferase 12)
- GALNT7 (polypeptide N-acetylgalactosaminyltransferase 7)
- GLRX (glutaredoxin)
- HOPX (HOP homeobox)
- KRT6A (keratin 6A)
- LYZ (lysozyme)
- MED24 (mediator complex subunit 24)
- NETO2 (neuropilin and tolloid like 2)
- NT5DC2 (5'-nucleotidase domain containing 2)
- PLXDC1 (plexin domain containing 1)
- RPS4Y1 (ribosomal protein S4 Y-linked 1)
- S100A8 (S100 calcium binding protein A8)
- S100A9 (S100 calcium binding protein A9)
- S100P (S100 calcium binding protein P)
- SOX11 (SRY-box transcription factor 11)
- SRC (SRC proto-oncogene, non-receptor tyrosine kinase)
- TLK2 (tousled like kinase 2)
- TNFSF10 (TNF superfamily member 10)

Decreased expression (46):
TFPI2, CFH, CXCL12, PCK1, GREM1, IFRD2, DEFB1, MUC16, IFI6, SGCE, CLU, SGK1, GSTM3, OGDHL, PLK1, CYP4B1, PAPSS2, DUSP22, USP22, ADIRF, ATF3, MSLN, CD24, DCN, ADD3,
JCHAIN, CPE, PSPH, HACD3, ID1, HOXC6, PRKCI, IL1R1, DDX17, CRISP3, ID3, PEG10, CCNE2, BEX4, 1060P11.3, THBS1, LYPD1, SPON1, SST, BEX3, MOK
